# LJP005 HEPG2 24H-roscovitine-10

Organism: Homo sapiens
Source: Enrichr library LINCS L1000 Chem Pert
Set type: genes differentially expressed after treatment with a drug or compound
Resource: https://clue.io/

Up-regulated or higher (31):
H2BC12 TSPAN3 NQO1 AKR1C2 IGFBP7 SPINK2 KDM5D AKR1C3 UGDH EIF1AY LGALS3BP LAPTM4B EPS8L2 H2BC12L ADD3 THBS1 SLC67A1 AKR1B10 SEL1L3 MFAP5 OBSL1 TRAPPC6A PERP DDB2 SULF1
AKR1C1 ABAT ANXA6 SERPINE2 VCAN MICAL2

Down-regulated or lower (32):
- PLIN2 (perilipin 2)
- NR3C1 (nuclear receptor subfamily 3 group C member 1)
- IGFBP2 (insulin like growth factor binding protein 2)
- SNX11 (sorting nexin 11)
- RND3 (Rho family GTPase 3)
- ITM2A (integral membrane protein 2A)
- TCF4 (transcription factor 4)
- ADRB2 (adrenoceptor beta 2)
- NES (nestin)
- MT1G (metallothionein 1G)
- ZBTB18 (zinc finger and BTB domain containing 18)
- COL6A2 (collagen type VI alpha 2 chain)
- TMSB15A (thymosin beta 15A)
- ATF5 (activating transcription factor 5)
- HGF (hepatocyte growth factor)
- AKAP12 (A-kinase anchoring protein 12)
- CHN2 (chimerin 2)
- DCN (decorin)
- HCAR3 (hydroxycarboxylic acid receptor 3)
- KLK6 (kallikrein related peptidase 6)
- PTGDS (prostaglandin D2 synthase)
- C14orf132 (chromosome 14 open reading frame 132)
- RTN1 (reticulon 1)
- GNAS (GNAS complex locus)
- PPP1R16B (protein phosphatase 1 regulatory subunit 16B)
- CSGALNACT1 (chondroitin sulfate N-acetylgalactosaminyltransferase 1)
- COL1A1 (collagen type I alpha 1 chain)
- SPON2 (spondin 2)
- SST (somatostatin)
- HBB (hemoglobin subunit beta)
- SERPINB9 (serpin family B member 9)
- TCN1 (transcobalamin 1)
